# LY-2157299

Organism: Homo sapiens
Source: Enrichr library LINCS L1000 Chem Pert Consensus Sigs
Set type: genes differentially expressed after treatment with a drug or compound
Resource: https://maayanlab.cloud/sigcom-lincs/#/Download

Up-regulated or higher (246):
RBX1, COLGALT2, CST3, CCNE2, POLE2, HEBP1, KLHL41, DEFA5, PLK2, BCHE, VCAM1, MYBL1, PHLDA1, USP13, MAPK1, MCM5, TNNT1, CA3, TYMS, A2M, IFITM2, FOXA2, GPR18, KCNN2, CAMK1,
LMNB1, ALOX5AP, VDAC1, SMPX, SIX2, PPP1R1A, SVIL, STIMATE, IL17RB, CA11, RBFOX1, SNRNP25, CADM1, UBE2S, CD44, MAOB, IL2RB, GAMT, MXRA7, ENO2, COX6A2, KRT19, CALHM2, GCH1, MUC5B,
NRGN, MCM2, CDC20, MYL2, LTF, MCM6, DRG1, PRDX2, ENPP2, PYGM, SLC2A3, SPTSSA, CHPT1, WIF1, CCDC85B, UQCR10, SLC5A6, RCHY1, MT3, MAD2L1, MYOT, SERPINF1, FAM3C, TMEM70, HSPB6,
ZWINT, PCNA, ABHD17A, ADAP1, BNIP3, BCL11A, AGT, SNX11, POLR1D, TNNI2, TAF9, MRPS18A, MAOA, MB, LYZ, S100A9, GINS1, RAB33A, GNLY, CCDC86, FABP6, PRUNE2, S100A8, COG2, B3GNT2,
MRPS28, BATF3, FABP7, FIS1, PTPRO, TCEAL1, GLUL, TMSB15A, SPRY1, PCLAF, CITED2, ADAMTS5, PROM1, RANBP1, GADD45G, TMEM176A, ABHD6, ACTN2, LDB2, GFAP, DAB2, HBD, RTN2, NCAM1, ACTA1,
MKNK1, SLN, FAM234B, CLCA1, PENK, RPRD1A, VEGFA, PXMP2, TMEM14A, RASGRP1, TTN, CRABP1, LGALS1, CTSG, NUSAP1, CA2, GYS1, MRPS30, MAMLD1, PRC1, STUB1, CHN2, KCNJ8, SLC16A1, COLEC12,
TNNI1, POLR3K, MFAP1, CHI3L1, ASNS, TLK2, SNRPB, PON3, RHOH, STC1, CYCS, FOXG1, PLEKHJ1, NRCAM, MYL1, FASN, PRKAG2, PTP4A3, TPM3, IARS2, PTGER4, COL6A1, MBOAT7, SMYD2, NFATC3,
BEX1, PGC, CD320, CD209, TST, TMEM158, MRPL12, ACTN1, HLF, HPRT1, NXN, SDHAF3, NPY, VAPA, CAPN6, MTERF3, TMEM106C, ARL6IP1, CYTL1, ANGPT2, CST7, SCN3A, NDP, IMP3, IL1R2,
MGAT4A, XCL1, SLBP, ATF4, RACGAP1, CENPX, CHI3L2, COQ8A, ITGAE, PTTG1, RRM2, MYBPC1, FCER2, CHAC1, CCNB1, AP1S1, EEF1A2, HMGB2, ADGRL3, SLC25A11, TMEM176B, CDKN2A, STC2, C1QA, DNM1L,
GRAMD4, BTBD2, CDKN3, NRN1, NPTX1, TGFBR2, TNNC2, TPI1, ORC5, OXA1L, NAMPT, CXCL13, HACD3, CKS2, CKM, NMU, PRF1, TGFBR3, ADI1, TSPAN13, SOSTDC1

Down-regulated or lower (246):
ABLIM1 ACKR3 ACOT9 ACVR1 ADGRG6 ADGRL2 AGR2 AHNAK2 AK4 AKR1B10 AKR1C1 ALCAM ALDH1A3 ALDH3B2 AMIGO2 ANK3 ANXA1 ANXA5 APBB2 AREG ARHGEF18 ATF3 ATP2B1 BAMBI BHLHE40
BHLHE41 BICC1 BLMH BST2 C2CD2 C5AR1 CAST CCL20 CCN1 CCN2 CD200 CDCA4 CDKN1A CEACAM6 CEP350 CHD4 CHIT1 COL10A1 COL5A2 COL7A1 COMP CRABP2 CST6 CTSS CXADR
CXCL1 CXCL2 CXCL3 CXCL5 CXCL8 CYB5R2 CYP1B1 DACH1 DDIT4 DEFB1 DHRS3 DIPK1A DNAJC1 DPYSL3 DUSP3 EDNRA EFNA1 EIF3A EIF5B ELF3 ELK3 ENPP1 EPPK1 ERAP1 ERAP2
EREG ESR1 F2RL1 FABP4 FBLN2 FBP1 FEZ1 FKBP14 FKBP2 FNBP1L FOSB FOXO1 GABARAPL1 GABRE GBP1 GBP2 GNAI1 GNG11 GPC4 GPR137B GRIA2 GSTM3 HMGCS2 HOPX HOXC6
ID4 IFI16 IFT20 IL15 IL1A INAVA INHBA INPP4B IQCK ITGA3 ITGAV ITGBL1 ITPRID2 JMJD1C KCNJ15 KCTD12 KIF14 KIF2C KLHL21 KRT17 KRT18 KRT7 KYNU LAMB1 LAMB3
LAMC2 LEFTY1 LEPROT LIMCH1 LITAF LMCD1 LRRFIP1 LTBP2 LY75 LZTFL1 MAGED2 MAP1LC3B MAP7 MAP7D1 METRN MFAP5 MMP19 MN1 MX1 MYO6 NAP1L3 NAT1 NEFH NPR3 NR3C1
NT5E OSBPL9 PALLD PBX1 PCDH9 PCK1 PCM1 PDZD2 PELI1 PEX11A PFKFB3 PIK3IP1 PLAAT3 PLAUR PMEPA1 POGLUT2 PRKACB PTGIS PTHLH QKI RAB11FIP1 RARRES1 RASA4 RASSF2 RBMS1
RBPMS RELB RIPK2 ROBO1 S100A2 SAT1 SDC1 SEC24D SEC31A SEC62 SEC63 SERINC3 SERINC5 SERPINE2 SESN1 SFRP4 SHOC2 SIK1 SLC16A5 SLC35A3 SLC39A8 SLC7A7 SMARCA1 SORL1 SP100
SPARC SPP1 SQSTM1 SSBP2 ST3GAL5 ST6GAL1 ST6GALNAC2 STAP2 STAT3 STK10 SULF1 SYNE1 SYNPO TCIM TFF1 TFPI2 THBS1 TKT TLE4 TMEM45A TMEM47 TNFAIP2 TNFAIP3 TNFRSF10B TNIP1
TOX3 TPM2 TRAPPC3 TREM1 TSPAN1 TSPYL5 UPK1B VCAN VCP VNN1 VPS13C WIPI1 ZBTB43 ZMAT3 ZNF165 ZNF264 ZNF430 ZNF532 ZNF586 ZNF91 ZSCAN31
